Gene list: trichostatin A-4632
Species: Homo sapiens
Database: Harmonizome dataset CMAP Signatures of Differentially Expressed Genes for Small Molecules
Set type: small molecule perturbation
Association: gene-small molecule associations by differential expression of gene following small molecule perturbation
Measurement: gene expression by microarray

Increased expression (100):
TNIK SELENOP HOXA1 BAMBI ASMTL MTUS1 CITED1 CTH PRKCD RHOB LIFR BCL6 TESK2 ENTPD7 HBEGF AKR1C2 KIF5C SYT1 PRKAR2B RNF24 PLEKHF1 ANGPTL4 PDE4DIP RAI2 ABTB2
ABCG1 CDC42EP3 PSMB9 EGR2 NEAT1 CCN2 TNFAIP3 CCN1 IRF6 CRISPLD2 GRK5 TNFSF9 TAGLN3 AVPI1 ARL14 FABP4 PLK2 DYRK3 PLPPR4 ARHGAP26 NEU1 CA5B EPHB3 ST3GAL5 LMCD1
ABAT TAPBP PKP2 STOM PTCH1 SAMD4A PCDH9 LIMA1 NR4A2 DUSP1 TRAFD1 PDGFRA TAOK3 FYN ELF3 CPM AGTR1 STC1 PHLDB1 SH3GL3 JARID2 STON1 PTGER4 ZFP36 BAIAP2
TUFT1 KCNJ2 RETREG1 GTF2B NEDD4L MAP2K3 RGL1 SERPINI1 NEDD9 DENND3 EFNA3 AQP3 ARG2 CFAP69 KDM4B BMAL1 TUBB2B CORO1A DUSP10 SSBP2 RAB11FIP1 DNAJC12 COBL RGS4 SQLE

Decreased expression (100):
- PPAN (peter pan homolog)
- TUBGCP3 (tubulin gamma complex component 3)
- SCN1B (sodium voltage-gated channel beta subunit 1)
- PPCDC (phosphopantothenoylcysteine decarboxylase)
- TRIB3 (tribbles pseudokinase 3)
- CDC42EP1 (CDC42 effector protein 1)
- SLC37A1 (solute carrier family 37 member 1)
- C10orf88 (chromosome 10 open reading frame 88)
- CLCF1 (cardiotrophin like cytokine factor 1)
- SCAF8 (SR-related CTD associated factor 8)
- BCAR3 (BCAR3 adaptor protein, NSP family member)
- TRIM13 (tripartite motif containing 13)
- IRS1 (insulin receptor substrate 1)
- UBXN8 (UBX domain protein 8)
- RPRD2 (regulation of nuclear pre-mRNA domain containing 2)
- E2F8 (E2F transcription factor 8)
- ZNF33B (zinc finger protein 33B)
- INHBB (inhibin subunit beta B)
- STK16 (serine/threonine kinase 16)
- SMG9 (SMG9 nonsense mediated mRNA decay factor)
- KEAP1 (kelch like ECH associated protein 1)
- ZNF804A (zinc finger protein 804A)
- RBL1 (RB transcriptional corepressor like 1)
- GBX2 (gastrulation brain homeobox 2)
- FJX1 (four-jointed box kinase 1)
- KAT6B (lysine acetyltransferase 6B)
- AP5S1 (adaptor related protein complex 5 subunit sigma 1)
- PPP1R8 (protein phosphatase 1 regulatory subunit 8)
- COIL (coilin)
- BANP (BTG3 associated nuclear protein)
- HAS2 (hyaluronan synthase 2)
- ARAP3 (ArfGAP with RhoGAP domain, ankyrin repeat and PH domain 3)
- FOSL1 (FOS like 1, AP-1 transcription factor subunit)
- ZNF787 (zinc finger protein 787)
- SETD1B (SET domain containing 1B, histone lysine methyltransferase)
- ZBED1 (zinc finger BED-type containing 1)
- GLMN (glomulin)
- INTS14 (integrator complex subunit 14)
- ZNHIT2 (zinc finger HIT-type containing 2)
- SAYSD1 (SAYSVFN motif domain containing 1)
- ZNF668 (zinc finger protein 668)
- PPP4R3B (protein phosphatase 4 regulatory subunit 3B)
- CTCF (CCCTC-binding factor)
- ACTMAP (actin maturation protease)
- RIN2 (Ras and Rab interactor 2)
- OTUB2 (OTU deubiquitinase, ubiquitin aldehyde binding 2)
- MEPCE (methylphosphate capping enzyme)
- MED18 (mediator complex subunit 18)
- MSL1 (MSL complex subunit 1)
- RCOR3 (REST corepressor 3)
- NRIP1 (nuclear receptor interacting protein 1)
- NDP (norrin cystine knot growth factor NDP)
- SNUPN (snurportin 1)
- NUP62 (nucleoporin 62)
- ZNF165 (zinc finger protein 165)
- PLPP3 (phospholipid phosphatase 3)
- SLTM (SAFB like transcription modulator)
- TOE1 (target of EGR1, exonuclease)
- TSSC4 (tumor suppressing subtransferable candidate 4)
- PKD1L1-AS1 (PKD1L1 antisense RNA 1)
- LY6G5C (lymphocyte antigen 6 family member G5C)
- HMGXB4 (HMG-box containing 4)
- SUV39H1 (SUV39H1 histone lysine methyltransferase)
- DUSP4 (dual specificity phosphatase 4)
- SNHG3 (small nucleolar RNA host gene 3)
- LMNB1 (lamin B1)
- HMGA2 (high mobility group AT-hook 2)
- PAK6 (p21 (RAC1) activated kinase 6)
- ZZZ3 (zinc finger ZZ-type containing 3)
- DOLPP1 (dolichyldiphosphatase 1)
- TMEM53 (transmembrane protein 53)
- SMAGP (small cell adhesion glycoprotein)
- INPP5E (inositol polyphosphate-5-phosphatase E)
- VEGFC (vascular endothelial growth factor C)
- LIF (LIF interleukin 6 family cytokine)
- RCBTB2 (RCC1 and BTB domain containing protein 2)
- ZNF562 (zinc finger protein 562)
- AP4M1 (adaptor related protein complex 4 subunit mu 1)
- TLCD3A (TLC domain containing 3A)
- EYA3 (EYA transcriptional coactivator and phosphatase 3)
- CASD1 (CAS1 domain sialic acid O acetyltransferase 1)
- HIRIP3 (HIRA interacting protein 3)
- ZC3H4 (zinc finger CCCH-type containing 4)
- CBR3 (carbonyl reductase 3)
- GABPA (GA binding protein transcription factor subunit alpha)
- CDC7 (cell division cycle 7)
- ADNP (activity dependent neuroprotector homeobox)
- NMI (N-myc and STAT interactor)
- URGCP (upregulator of cell proliferation)
- ATF1 (activating transcription factor 1)
- PLEKHA6 (pleckstrin homology domain containing A6)
- FOXA1 (forkhead box A1)
- ZFP69B (ZFP69 zinc finger protein B)
- EN1 (engrailed homeobox 1)
- SRSF4 (serine and arginine rich splicing factor 4)
- KBTBD4 (kelch repeat and BTB domain containing 4)
- DEPDC1 (DEP domain containing 1)
- STBD1 (starch binding domain 1)
- CLPX (caseinolytic mitochondrial matrix peptidase chaperone subunit X)
- USP21 (ubiquitin specific peptidase 21)
